Gene set: CPC001 VCAP 24H-dfb-10.0
Species: Homo sapiens
Database: Enrichr library LINCS L1000 Chem Pert
Set type: genes differentially expressed after treatment with a drug or compound
Resource: https://clue.io/

Up-regulated or higher (6):
- AMT (aminomethyltransferase)
- ATG12 (autophagy related 12)
- BLOC1S1 (biogenesis of lysosomal organelles complex 1 subunit 1)
- GYG2 (glycogenin 2)
- HCG4 (HLA complex group 4)
- HESX1 (HESX homeobox 1)

Down-regulated or lower (5):
RPL18, RREB1, PLXNA1, PUS7L, L1CAM
